Gene list: trichostatin A-5086
Species: Homo sapiens
Database: Harmonizome dataset CMAP Signatures of Differentially Expressed Genes for Small Molecules
Set type: small molecule perturbation
Association: gene-small molecule associations by differential expression of gene following small molecule perturbation
Measurement: gene expression by microarray

Increased expression (100):
- ABCB9 (ATP binding cassette subfamily B member 9)
- ABCG1 (ATP binding cassette subfamily G member 1)
- ADRB2 (adrenoceptor beta 2)
- AGFG2 (ArfGAP with FG repeats 2)
- ANGPTL4 (angiopoietin like 4)
- APAF1 (apoptotic peptidase activating factor 1)
- AQP3 (aquaporin 3 (Gill blood group))
- ARG2 (arginase 2)
- ARID5A (AT-rich interaction domain 5A)
- ASMTL (acetylserotonin O-methyltransferase like)
- AVPI1 (arginine vasopressin induced 1)
- BAIAP2 (BAR/IMD domain containing adaptor protein 2)
- BAMBI (BMP and activin membrane bound inhibitor)
- BMAL1 (basic helix-loop-helix ARNT like 1)
- BMP4 (bone morphogenetic protein 4)
- BMP6 (bone morphogenetic protein 6)
- CA5B (carbonic anhydrase 5B)
- CCN2 (cellular communication network factor 2)
- CCNA1 (cyclin A1)
- CDC42EP3 (CDC42 effector protein 3)
- CDKN1A (cyclin dependent kinase inhibitor 1A)
- CFAP69 (cilia and flagella associated protein 69)
- CHN2 (chimerin 2)
- CORO1A (coronin 1A)
- CREB3L1 (cAMP responsive element binding protein 3 like 1)
- CRISPLD2 (cysteine rich secretory protein LCCL domain containing 2)
- CRY2 (cryptochrome circadian regulator 2)
- CTH (cystathionine gamma-lyase)
- DENND3 (DENN domain containing 3)
- DLX2 (distal-less homeobox 2)
- DNAJC12 (DnaJ heat shock protein family (Hsp40) member C12)
- DUSP1 (dual specificity phosphatase 1)
- DUSP10 (dual specificity phosphatase 10)
- EFNA3 (ephrin A3)
- EFNB2 (ephrin B2)
- ELF3 (E74 like ETS transcription factor 3)
- FABP4 (fatty acid binding protein 4)
- GFPT2 (glutamine--fructose-6-phosphate transaminase 2)
- GLS (glutaminase)
- GUCY1B1 (guanylate cyclase 1 soluble subunit beta 1)
- H1-10 (H1.10 linker histone)
- HBEGF (heparin binding EGF like growth factor)
- HOXA1 (homeobox A1)
- HSPA12A (heat shock protein family A (Hsp70) member 12A)
- IL1RAP (interleukin 1 receptor accessory protein)
- IRF6 (interferon regulatory factor 6)
- IRS2 (insulin receptor substrate 2)
- ITGA7 (integrin subunit alpha 7)
- JUNB (JunB proto-oncogene, AP-1 transcription factor subunit)
- KCNJ2 (potassium inwardly rectifying channel subfamily J member 2)
- KIF5C (kinesin family member 5C)
- LIMA1 (LIM domain and actin binding 1)
- LIPG (lipase G, endothelial type)
- LMCD1 (LIM and cysteine rich domains 1)
- LPCAT3 (lysophosphatidylcholine acyltransferase 3)
- LRRC1 (leucine rich repeat containing 1)
- MAK (male germ cell associated kinase)
- MAP1LC3B (microtubule associated protein 1 light chain 3 beta)
- MAP2K3 (mitogen-activated protein kinase kinase 3)
- MAPK8IP3 (mitogen-activated protein kinase 8 interacting protein 3)
- MAPT (microtubule associated protein tau)
- MERTK (MER proto-oncogene, tyrosine kinase)
- NEAT1 (nuclear paraspeckle assembly transcript 1)
- NEDD9 (neural precursor cell expressed, developmentally down-regulated 9)
- NFKBIE (NFKB inhibitor epsilon)
- NGF (nerve growth factor)
- PDE4DIP (phosphodiesterase 4D interacting protein)
- PDGFRA (platelet derived growth factor receptor alpha)
- PELI2 (pellino E3 ubiquitin protein ligase family member 2)
- PLPPR4 (phospholipid phosphatase related 4)
- PLXNA3 (plexin A3)
- PRKAR2B (protein kinase cAMP-dependent type II regulatory subunit beta)
- PRPH (peripherin)
- PTGER4 (prostaglandin E receptor 4)
- PTPN1 (protein tyrosine phosphatase non-receptor type 1)
- RAB11FIP1 (RAB11 family interacting protein 1)
- RAI2 (retinoic acid induced 2)
- RETREG1 (reticulophagy regulator 1)
- RGL1 (ral guanine nucleotide dissociation stimulator like 1)
- RGS4 (regulator of G protein signaling 4)
- RHOB (ras homolog family member B)
- RNF24 (ring finger protein 24)
- RTN2 (reticulon 2)
- SERPINI1 (serpin family I member 1)
- SFTPB (surfactant protein B)
- SH3GL3 (SH3 domain containing GRB2 like 3, endophilin A3)
- SORBS1 (sorbin and SH3 domain containing 1)
- ST3GAL5 (ST3 beta-galactoside alpha-2,3-sialyltransferase 5)
- STC1 (stanniocalcin 1)
- STK4 (serine/threonine kinase 4)
- STOM (stomatin)
- SYNE3 (spectrin repeat containing nuclear envelope family member 3)
- SYT1 (synaptotagmin 1)
- TAOK3 (TAO kinase 3)
- TFR2 (transferrin receptor 2)
- TUBB2B (tubulin beta 2B class IIb)
- TUFT1 (tuftelin 1)
- URB1 (URB1 ribosome biogenesis factor)
- ZFP36 (ZFP36 zinc finger CCCH-type)
- ZMIZ2 (zinc finger MIZ-type containing 2)

Decreased expression (100):
- ADNP (activity dependent neuroprotector homeobox)
- ADPRM (ADP-ribose/CDP-alcohol diphosphatase, manganese dependent)
- AP5S1 (adaptor related protein complex 5 subunit sigma 1)
- ARSJ (arylsulfatase family member J)
- BCAR3 (BCAR3 adaptor protein, NSP family member)
- BCL7A (BAF chromatin remodeling complex subunit BCL7A)
- BDH1 (3-hydroxybutyrate dehydrogenase 1)
- C17orf75 (chromosome 17 open reading frame 75)
- CASD1 (CAS1 domain sialic acid O acetyltransferase 1)
- CBR3 (carbonyl reductase 3)
- CCDC59 (coiled-coil domain containing 59)
- CCNT1 (cyclin T1)
- COIL (coilin)
- CTCF (CCCTC-binding factor)
- CYTH2 (cytohesin 2)
- DEPDC1 (DEP domain containing 1)
- E2F8 (E2F transcription factor 8)
- EVPL (envoplakin)
- EXOSC10 (exosome component 10)
- FJX1 (four-jointed box kinase 1)
- FOXA1 (forkhead box A1)
- FST (follistatin)
- GABPB1 (GA binding protein transcription factor subunit beta 1)
- GBX2 (gastrulation brain homeobox 2)
- GTF2I (general transcription factor IIi)
- GUCY1A1 (guanylate cyclase 1 soluble subunit alpha 1)
- HAS2 (hyaluronan synthase 2)
- HDAC9 (histone deacetylase 9)
- HMGA2 (high mobility group AT-hook 2)
- HMGXB4 (HMG-box containing 4)
- IFNAR1 (interferon alpha and beta receptor subunit 1)
- INHBB (inhibin subunit beta B)
- KAT6B (lysine acetyltransferase 6B)
- KBTBD4 (kelch repeat and BTB domain containing 4)
- KEAP1 (kelch like ECH associated protein 1)
- KMT5B (lysine methyltransferase 5B)
- LANCL2 (LanC like glutathione S-transferase 2)
- LIF (LIF interleukin 6 family cytokine)
- LMNB1 (lamin B1)
- LPAR1 (lysophosphatidic acid receptor 1)
- LRFN4 (leucine rich repeat and fibronectin type III domain containing 4)
- MED18 (mediator complex subunit 18)
- MEPCE (methylphosphate capping enzyme)
- METTL4 (methyltransferase 4, N6-adenosine)
- MRPS34 (mitochondrial ribosomal protein S34)
- MTPAP (mitochondrial poly(A) polymerase)
- NDC80 (NDC80 kinetochore complex component)
- NHEJ1 (non-homologous end joining factor 1)
- NMI (N-myc and STAT interactor)
- NRIP1 (nuclear receptor interacting protein 1)
- NUP62 (nucleoporin 62)
- PARP4 (poly(ADP-ribose) polymerase family member 4)
- PEG3 (paternally expressed 3)
- PLA2G7 (phospholipase A2 group VII)
- RBL1 (RB transcriptional corepressor like 1)
- RBM23 (RNA binding motif protein 23)
- RIN2 (Ras and Rab interactor 2)
- RPL13P5 (ribosomal protein L13 pseudogene 5)
- SCAF8 (SR-related CTD associated factor 8)
- SETD1B (SET domain containing 1B, histone lysine methyltransferase)
- SFMBT1 (Scm like with four mbt domains 1)
- SH2D4A (SH2 domain containing 4A)
- SIM2 (SIM bHLH transcription factor 2)
- SMAGP (small cell adhesion glycoprotein)
- SMARCB1 (SWI/SNF related BAF chromatin remodeling complex subunit B1)
- SMPDL3A (sphingomyelin phosphodiesterase acid like 3A)
- SNRNP35 (small nuclear ribonucleoprotein U11/U12 subunit 35)
- SNUPN (snurportin 1)
- SPIN1 (spindlin 1)
- SPOP (speckle type BTB/POZ protein)
- SRSF4 (serine and arginine rich splicing factor 4)
- SUV39H1 (SUV39H1 histone lysine methyltransferase)
- TAF5L (TATA-box binding protein associated factor 5 like)
- TARBP2 (TARBP2 subunit of RISC loading complex)
- TGFB1I1 (transforming growth factor beta 1 induced transcript 1)
- TLCD3A (TLC domain containing 3A)
- TMEM168 (transmembrane protein 168)
- TMEM242 (transmembrane protein 242)
- TMEM254 (transmembrane protein 254)
- TMEM268 (transmembrane protein 268)
- TNFRSF12A (TNF receptor superfamily member 12A)
- TOE1 (target of EGR1, exonuclease)
- TRIM16 (tripartite motif containing 16)
- URGCP (upregulator of cell proliferation)
- USP5 (ubiquitin specific peptidase 5)
- VEGFC (vascular endothelial growth factor C)
- VPS54 (VPS54 subunit of GARP complex)
- WARS2 (tryptophanyl tRNA synthetase 2, mitochondrial)
- WDR33 (WD repeat domain 33)
- WDR43 (WD repeat domain 43)
- ZBED1 (zinc finger BED-type containing 1)
- ZC3H4 (zinc finger CCCH-type containing 4)
- ZCCHC8 (zinc finger CCHC-type containing 8)
- ZNF227 (zinc finger protein 227)
- ZNF239 (zinc finger protein 239)
- ZNF254 (zinc finger protein 254)
- ZNF33B (zinc finger protein 33B)
- ZNF675 (zinc finger protein 675)
- ZNF692 (zinc finger protein 692)
- ZZZ3 (zinc finger ZZ-type containing 3)
